Organism: Homo sapiens
Source: Harmonizome dataset CMAP Signatures of Differentially Expressed Genes for Small Molecules
Set type: small molecule perturbation
Association: gene-small molecule associations by differential expression of gene following small molecule perturbation
Measurement: gene expression by microarray

Increased expression (98):
ACAA2, ADAM23, AIF1, AMPD3, APOA4, ARSF, ATP8B2, B4GALT1, BEST2, BIRC5, BMP10, C1orf54, C22orf31, C5, CA6, CAV3, CCNJL, CCR8, CD6, CHERP, CHN2, COX5B, CPT1A, CSN2, CTTN,
CYP2B7P, DLGAP1, DLX4, EIF5A, EPAS1, GADD45B, GDF10, GIMAP5, GLRX3, GUCY2D, HCG9, HDLBP, HFE, HIPK2, HOXB1, HOXD1, IFIT2, IGKV1D-13, IL1B, KCNAB3, KCNC4, KLF6, KLK13, LOC647070, LONRF3,
LRRN3, LRTM1, MAGEB2, MEFV, MOGAT2, MTERF4, MYCL, NCF2, NCKIPSD, OAS2, OR7E156P, PARVA, PDE1C, PHF24, PICK1, PIWIL2, PSG11, PSMB4, PTGDS, PTK2B, RASIP1, RMND5B, RNASE1, RNASE2, RPL14,
RPL27A, RPL37A, RPL38, RPLP2, RPS11, SET, SH3BP2, SLC17A7, SNAI1, SP100, SPN, SPRR1B, SSTR4, TLN1, TLN2, TNFRSF21, TNXB, TPMT, TSPO2, USP29, WDR19, ZCCHC24, ZNF236

Decreased expression (100):
ABCD3, ACD, ACOT9, ACTR6, ADGRL2, AGBL5, AGL, AKTIP, ALDH4A1, BCL7B, C2CD5, C4BPA, CA7, CBR1, CCP110, CD2AP, CDK5RAP2, CHAF1B, CHRNA2, CLBA1, DAPP1, DGKD, DHDDS, DHX38, DLK2,
DNAAF2, DNAJA2, DNAJB14, DTL, DYRK4, EFNA1, ENTPD6, EPHA4, EXOC3, FAM3C, FANCF, FASTKD5, FGF4, FKBP2, FLVCR2, FOXD1, FSD1, GALR3, GLMN, GPATCH1, GRAMD2B, GTF2H4, H3C8, H4C11, JOSD1,
LGMN, LTN1, LYPD1, MAD1L1, MAP3K3, MED17, MEX3C, MINDY3, NIPSNAP2, NPDC1, NPTX1, NPY1R, NUDT15, NUP93, PADI1, PAFAH1B2, PELP1, PIN1, PLD2, PLGRKT, PODXL2, PORCN, PRCP, PRKCD, PRKRIP1,
PRLH, REC8, RSBN1, SEZ6L2, SIL1, SLC25A24, SLC27A5, SLC35E3, SNX10, SNX17, SNX6, SPDL1, ST6GALNAC2, SUZ12P1, TAF2, TCEA2, THOC1, TM7SF3, TRAPPC14, TSPYL2, UNC93B1, WDR13, ZFP36, ZKSCAN3, ZNF107

Gene list: novobiocin-576
